LJP005 A375 24H-HG-5-113-01-10
Homo sapiens, Enrichr library LINCS L1000 Chem Pert

Set type: genes differentially expressed after treatment with a drug or compound
Resource: https://clue.io/

Up-regulated or higher (130):
ABHD4, ACKR3, ADAT1, AGT, AMPH, ANGPTL2, ASPN, ASS1, ATF3, AZU1, BAG5, BCL6, BTG2, C1orf54, C3, CA12, CASP1, CCL5, CCL8, CCND2, CD74, CD86, CDC42BPA, CDKN1A, CFB,
CHMP1B, CLC, CLEC11A, COL11A1, COL15A1, CPE, CXCL10, CXCL11, CXCL13, CXCL9, CYBB, DENND1B, DEPTOR, DKFZP586I1420, DUSP14, EGR1, ELANE, ENTPD1, EPHX1, ESR1, EXOSC4, FAM110B, FBLN1, FBXL12, FCGR1BP,
FJX1, FLRT2, FOSB, FRY, GADD45A, GALNT3, GCLC, GLUL, GPM6B, GPNMB, GUSBP3, H1-2, H2AC6, H2BC12, H2BC12L, H2BC21, H2BC5, H3C10, HERPUD1, HHEX, HILPDA, HLA-DQB1, IKBKB, IL1RN, ITM2A,
JAM2, KLF11, LOC100505650, LOX, MAFB, MFAP5, MMP9, MS4A3, MT1E, MUC16, MXRA5, NCF2, NGRN, NR4A2, NR4A3, OLFM4, PDGFRL, PDZD2, PEG10, PER2, PMAIP1, PTGER4, RGCC, RGS16, RNMT,
RSL1D1, SAMSN1, SCGB1D2, SCGB2A1, SELENOP, SERPINA1, SIK1, SLC30A1, SOX17, STC2, SULF1, SYBU, TCF4, TENT5A, TMPRSS3, TMT1A, TOB1, TPGS2, TSPAN7, TWIST1, TYROBP, WT1, ZBED2, ZCCHC2, ZMAT3,
ZNF264, ZNF331, ZNF394, ZNF423, ZNF91

Down-regulated or lower (87):
F2RL1 XPO1 PBK CCNA2 SYNM ANXA7 STAMBP ALCAM SMC4 SDC4 CCT7 CDC25B HDAC1 IGFBP4 APLP2 ATP8A1 COL9A3 TXNRD1 ATP1B1 DPYSL2 TUBB4B SKIC8 HMGA2 CEMIP2 SDC1
TFDP1 CCND1 GALE WWTR1 CDH2 SLC16A3 PLPP2 NIT2 HOPX POLE2 GSTP1 CD59 SFTPB TM4SF1 AQP3 SPARC ALDH1A1 ALDH1A3 TSPAN8 TGFA TOP2A CCN2 SERPINE2 HOXC6 PTPN12
RBPMS NEBL SFTPC NCAPG NPY RASA1 JADE2 TUBB3 NUP37 KPNB1 ITGA6 RRM2 GTF2A2 LYPLA1 DKK1 CIT TARP SPTBN1 RPS11 SMAGP TAGLN2 IMPA2 GPRC5A SMARCE1 MALL
CSE1L CSGALNACT1 ADGRE5 MAP7 VCP ATP1A1 FABP7 AURKA WSB2 SRPX TRIOBP PRKAR1A
